Alfacalcidol-0.043 mg/kg in CMC-Rat-Heart-5d
Rattus norvegicus, Enrichr library DrugMatrix

Set type: genes differentially expressed in rat or human cells and tissues after a compound
Resource: https://ntp.niehs.nih.gov/drugmatrix/

Up-regulated or higher (276):
Enpep, Eif3a, Bach1, Oxr1, Fitm2, Aifm1, Rabl6, Stx4, Brd2, Tmod3, Glul, Ppargc1a, Pde4b, Mtdh, Scn7a, Txlnb, Tmed10, Cavin1, Aldh6a1, Sgcb, Nlgn2, Akap4, Hccs, Ednrb, Secisbp2l,
Tcea3, Hspa5, Rasa1, Bckdhb, Maf, Park7, Dnajb6, Mgat3, Pnrc1, Plpp3, Ttn, Nptxr, Rab8b, Psma4, Ube2g1, Tmed9, Rpp14, Rab12, Mrpl18, Irf2bpl, Tob2, Ppp4r3a, Trim63, Cisd2, Zbtb7a,
Stat3, S100a9, Bmpr2, Sc5d, Ints13, Creg1, LOC690109, Faap24, Tcf4, Map3k12, Usp2, Ddx6, Slc25a4, Slc4a4, Ppp3ca, Sod1, Psmd4, Foxa3, Fmc1, Gbe1, Prf1, Cdc50a, Cxxc5, Rpl39, Zdhhc20,
Wipf1, Cdk19, Fos, Il6st, Mylk3, Srgn, Cd36, Tcp11l2, Mtmr9, Txnip, Casq2, Wdr37, Cyp51, Depp1, Chd7, Tacr1, Abra, Hadhb, Vps51, Rgs5, Hacd2, Lmo4, Ppp1r3c, Gatad2a, Inhbe,
Fyttd1, Popdc2, Pdk4, Penk, Adprhl1, Mrps5, Igfbp5, Qki, Cdh13, Ppp1r18, Mpp1, Dapk1, Pts, Dyrk2, Akap1, Kmt5a, Cyb5b, Kcna2, Pcmtd1, Barhl1, Suclg1, Lman1, Yme1l1, Cpne3, Vegfa,
Med1, Erlec1, Adora3, Rrp7a, Fh, Rbm25l1, Egln1, Stt3b, Rai14, Dcn, Hrg, Wbp1l, Ephx2, Ivd, Isg20l1, Apln, Tsc22d4, Atf3, Pcmtd2, Kmt2b, Camk2g, Gja1, Sars1, Clp1, Rock2,
Hao2, Pum1, Mrpl43, Cdc42, Atp2b1, Klf9, Cnot7, Ehd4, Phlda1, Csde1, Abcb10, Ybx1, Hdac5, Baat, Bzw2, Trappc5, Klf7, Mrpl45, Tor1aip1, Anp32a, Abi1, Galnt2, Ccdc86, Ctsl, Gpr21,
Ddx24, Pecr, Glod5, Dst, Abtb2, Gldc, Ndufb11, Clcn1, Paics, Myadml2, Ddit4l, Rrad, Magt1, Sertad2, Tle5, Myo9b, Slc6a18, Rnf166, Rpl6, Cipc, Ahdc1, Hectd1, Gpc1, Timm8a1, Utp3,
HIST1H4B, Hip1, Thada, Hrk, Cdk11bl1, Daam1, Rgs2, Mef2a, Capn15, Slc25a30, Pgap6, Mtarc2, Tmem263, Ldb3, Adipor2, Cul3, PMF31, Cul5, Nfib, Cpd, Arhgef12, Papola, Ube2g2, Gpatch8, Acsl1,
Srrm2, Cacna2d1, Ccnt2, Itm2c, Slc7a9, Prkaa2, Ube2b, Palm2akap2, Abcc1, Clic2, Banf1, Copz1, Cd63, Acat1, Atp5f1a, Nf1, St3gal6, Gda, Pxmp4, Cd47, Adamts1, Tmed7, Pgap2, Dusp2, Inpp4b,
Klf6, Slc38a2, Scn4a, Cisd1, Tsn, Dusp7, Lamp2, Rxrg, Btg2, Kcnk3, Acadvl, Mxd4, Msl2, Cldnd1, Rbbp7, Ppp2r5c, Cyp26b1, Hmga2, Msi2, Wbp2, Psma6, Mmp2, Desi2, Add3, Klf4,
Fam162a

Down-regulated or lower (324):
Acaa2, Acadl, Acads, Acot13, Acta1, Actn2, Adamtsl4, Agrn, Akr1a1, Akr1b1, Akt1, Akt2, Alas1, Anapc5, Anp32e, Anxa5, Araf, Arhgap21, Arid2, Arl6ip5, Atp5f1d, Atp5mc1, Atp5mc2, Atp5mf, Atp5pb,
Bckdk, Bola3, Bri3, Bsg, Btbd1, C20h6orf136, Ca14, Calm2, Calm3, Casq1, Cav1, Cavin2, Cavin3, Ccdc80, Ccng1, Cd74, Cdipt, Cfap20, Chpt1, Ckm, Cltc, Clu, Coa5, Col4a1, Col6a1,
Col6a3, Copa, Copb2, Cops9, Cox5a, Cox6a2, Cox7a2l, Cox7b, Cox8b, Cpt1b, Cpt2, Crat, Cryab, Cs, Csrp1, Csrp3, Ctbp1, Ctsf, Cycs, Dctn5, Dennd5a, Dhrs11, Dnaja2, Dnpep, Dpp7,
Dsp, Dusp3, Eef2, Ehd2, Eif4a1, Eln, Ezr, Fabp4, Fam120a, Fam89b, Fblim1, Fhl1, Fitm1, Flna, Fth1, Fundc1, Gnb1, Gpx3, Gstp1, Guk1, Gypc, Habp4, Hacd1, Hcfc1r1, Hfe,
Hhatl, Hipk1, Hk1, Hopx, Hprt1, Hrc, Hsbp1, Hspb6, Hspb7, Hspb8, Hspe1, Htra1, Ibsp, Id3, Idh3a, Idh3g, Immt, Inha, Inpp5a, Iqsec2, Jam2, Kank1, Kdelr1, Kdelr2, Kgd4,
Kiaa1191, Lamb1, Lamb2, Lamtor1, Larp4b, Ldha, Ldhal1, Ldhb, Lgals3bp, Lhfpl6, Lmcd1, LOC100125365, LOC100910973, LOC685548, Lrpprc, Ltbp4, Maf1, Man1c1, Map1a, Marchf6, Mavs, Mbd3, Mdh2, Mfge8, Mfn2,
Mgp, Micos10, Mif, Mims1, Mlip, Mlycd, Mmp15, Mmrn2, Mpc1, Mpst, Mrpl11, Mrpl17, Mrpl42, Mrps14, Mrps16, Mrps18a, Mrps23, Mrps24, Mrps33, Mrps35, Mrps9, Msrb1, Myadm, Mybpc3, Myh9,
Nap1l4, Ndrg4, Ndufa10l1, Ndufa5, Ndufb10, Ndufb5, Ndufb8, Ndufs2, Ndufs7, Ndufv2, Nek7, Ngdn, Nisch, Nme2, Nnt, Nop53, Nploc4, Nr0b2, Nrbp2, Nrep, Nudt3, Obscn, Oxa1l, Pabir1, Pan3,
Pde4dip, Pdk1, Pdlim1, Pdlim3, Pgam1, Pgk1, Phb2, Phldb1, Phospho1, Pitpnb, Plbd2, Plcg1, Plec, Pmm2, Pmp22, Pnpla2, Poglut3, Pole4, Popdc1, Ppfibp1, Ppif, Ppp1cb, Ppp2ca, Prph, Psmb7,
Psmc4, Psmd3, Ptgis, Ptgr2, Rab3a, Rack1, Raly, Rangrf, Rbis, Rbm39, Rcan2, Rere, Retsat, RGD1561117, RGD1561181, Rhot1, Rnf10, Rnps1, Rpl10, Rpl12, Rpl29, Rpl32, Rps10, Rps15, Rps17,
Rps3a, Rps6, Rps8, Rpsa, Rtl8a, S100a1, S100a4, Scoc, Sdcbp, Sdf4, Sdhb, Sec31a, Selenof, Selenop, Selenow, Septin2, Serf2, Sgta, Sh3bgr, Shank3, Slain2, Slc12a7, Slc25a3, Slc48a1, Slc4a3,
Sln, Smad5, Smim7, Smpd1, Smtn, Smyd2, Snx3, Sorbs1, Sorbs2, Sox18, Sparc, Sparcl1, Spink8, Sptbn1, Strn4, Tagln2, Tarbp2, Tfrc, Tgm2, Tln1, Tmem126a, Tmem14c, Tmem38a, Tmem65, Tnfrsf12a,
Tnni3k, Tns1, Tpd52l1, Tpm1, Tpt1, Trak2, Trim28, Tsc22d1, Tspan12, Ttc1, Tuba1b, Tubb4b, Txndc15, Ubxn6, Ucp2, Urgcp, Usp5, Vdac3, Vegfb, Vim, Vps29, Wsb2, Xirp1, Zeb1
